Pdpn NULL MUTATION mouse GSE1363 sample 903
Mus musculus, Enrichr library Gene Perturbations from GEO

Study: GSE1363
Set type: genes differentially expressed after knockdown, knockout, mutation or overexpression of the named gene
Resource: http://www.ncbi.nlm.nih.gov/geo/

Up-regulated or higher (194):
Hba-a2, Acaa2, Pdgfra, Hip1r, Hp, Slc25a39, Rpl18, Tpt1, Csrp1, Myh6, Csrp2, Alad, Clk1, Myh7, App, Ube2l3, Cyba, Rps27rt, Gaa, Acaa1a, Rps5, Svil, Myl7, Atp1a1, Cox6a2,
Trim28, Rpl6, Rpl34, Eef2, Igf2r, Gnb2, Flii, Sftpb, Rpl41, Nipsnap2, Gapdh, Gnas, Eno1b, Lamp1, Gtf2i, Ldha, Tent5c, Rplp0, Rpl27a-ps4, Thrap3, Rplp1, Arhgap45, Meg3, Igf2, Rnf181,
Rela, Selenoh, Timm13, Mmp14, Gdi1, Gcdh, Lama5, Tst, Sprr1b, Prkcsh, Ehmt2, Bsg, Dlk1, Elob, Mt2, Snx6, Vps72, Hbb-b1, Rps2, Nedd4l, Atp2a2, Hdac5, H2az2, Gpx3, Pglyrp1,
Bri3, Rpl27a, Ptov1, Rps11, Grcc10, Ptprs, Tnni1, Pcdhga10, Nt5dc2, Sec61a1, Rpl36, Ppdpf, Plk3, Rnasek, Nppb, Irx3, Gpam, Myl4, Csnk1g2, Ndufa11, Eif3g, P4ha1, Snrpd2, Prnp, Ndufv1,
Nfkb1, Mt1, Chd4, Epn1, Ager, Top1, Zc3h3, Arhgdia, Rnf10, Tnnt2, Atp6v0b, Ndufb5, Nppa, Sft2d1, Rpsa-ps10, Tmem205, Rps15a, Imp3, Cdc37, Rpl28, Hadh, Ddx39b, U2af1, Srebf1, Rps23,
Rps18-ps6, Uqcrc1, Oaz1-ps, Inmt, Actc1, Gnai2, Rps16-ps2, Erdr1x, Bckdha, Mybpc3, Col6a3, Sftpc, Ypel3, Rap1gap, Rps24, Myh14, Rpl5, Ftl1-ps2, Arf1, Ptprf, Ptms, Rack1, Csrp3, Pam, Polr2e,
Fasn, Eln, Ndufb11, Arglu1, Rps26, Raf1, Eng, Rpl8, Dpm3, Sod1, Uqcr11, Ybx1, H2ac6, C1qa, Napsa, Rbbp7, Hbb-b2, Hgs, Pfkl, Tmsb10, Use1, Tpi1, Ewsr1, Eef1a1, Prpf38b,
Cox7a2l, Col6a1, Ankrd1, Rps28, Atp6v0c, Tcn2, Pgk1, Hba-a1, Bex4, Aamp, Aco2, Eif3k, Surf4, Arfgap2, Gnmt, Muc1, Tnnc1, Rpl13, Apoe

Down-regulated or lower (406):
Acta1, Acta2, Actb, Actg1, Actg2, Actn4, Actr3, Adh1, Adipor2, Adrb2, Ahnak, Akirin2, Aldh2, Anapc5, Anxa1, Anxa3, Ap3s1, Aplp2, Arf4, Arg1, Arl2bp, Arl6ip1, Arl6ip5, Arpc2, Arpc3,
Atf3, Atf4, Atp1b3, Atp5f1a, Atp5f1c, Atp6v1b2, Atp6v1g1, AU021092, B2m, Bag1, Banf1, Bgn, Brk1, Btg1, Btg2, C3, Ca3, Calm1, Cav1, Cavin2, Cavin3, Ccl21a, Ccn1, Ccn2, Ccnd3,
Ccni, Cct5, Cd14, Cd164, Cd24a, Cd63, Cd9, Cd93, Cd99, Cdc42se1, Cdipt, Cdkn1c, Cdo1, Cebpb, Cebpd, Chmp2a, Chpt1, Cited2, Cldn3, Cldn4, Cldn5, Clec3b, Clic1, Clic4, Cmpk1,
Cnn3, Col4a1, Cox5b, Cox6c, Cox7c, Cpe, Crip1, Crlf3, Csnk1a1, Ctdsp2, Ctnnb1, Ctsd, Ctss, Cyb5a, Cyc1, Cyp4b1, Dag1, Dazap2, Dcn, Dcun1d5, Ddah2, Ddit4, Dek, Dnaaf10, Drap1,
Dusp1, Dusp6, Echs1, Egr1, Ei24, Eid1, Eif1, Eif3m, Eif4a1, Emc6, Emp1, Emp2, Enpep, Ergic3, Errfi1, Ets2, F11r, F2r, F3, Fermt2, Fhl1, Fkbp1a, Fkbp9, Flot1, Fmo1,
Fos, Fosb, Foxf1, Fth1, Gabarapl1, Gadd45b, Gas1, Gdpd3, Ginm1, Glo1, Gltp, Gm10221, Gm11353, Gm11847, Gm15772, GM19491, Gm7334, Gm9292, Gnai3, Gng5, Gpc3, Grk5, Gsn, Gsto1, H19,
H1f0, H1f2, H2-D1, H2-K1, H2-K2, H2-Q7, H2-T18, H2af-ps2, H2az1, H2bc4, H3c14, H3f3a, Hc, Herpud1, Hey1, Hint1, Hk1, Hopx, Hpcal1, Hsd11b1, Hsp90ab1, Hspa5, Hspa8, Ica1, Id1,
Id2, Ier2, Ier3, Ifitm3, Il10rb, Iqgap1, Isca1, Itgb1, Itm2a, Itm2b, Jtb, Jun, Junb, Jund, Kitl, Klf4, Klf6, Krt4, Krt6a, Krt7, Laptm4a, Lats2, Lgals1, Limch1, Lims1,
Lmna, Lmo4, Lmo7, Lsm14a, Ltbp4, Ly6a, Ly6e, Lyz2, Macf1, Maf1, Mal, Map1lc3b, MARC2, Marchf5, Marcks, Marveld1, Mdh2, Mgp, Mid1ip1, Mob1a, Morf4l1, Morf4l2, Mpc2, Mrfap1, Msln,
Msn, Mt3, Mtch1, Myl1, Myl12a, Myl12b, Myl2, Myl3, Naca, Nckap1, Ndufab1, Ndufs2, Nfkbia, Nop53, Nr4a1, Nrp1, Nsa2, Nsmce4a, Nucleolin, Nudt4, Nupr1, Ostf1, Pcbp1, Pdcd5, Pdha1,
Pdia3, Pdpn, Perp, Pgam1, Pgrmc1, Pim3, Plac9, Plin2, Plpp1, Plpp3, Pls3, Ccn3, Postn, Ppia, Ppib, Ppic, Ppp1cb, Ppp1r15a, Ppp2r5a, Ppp3ca, Prdx6, Prdx6b, Psma3, Psmb4, Psmd6,
Ptgis, Ptma, Ptp4a1, Pvalb, Qdpr, Rab11a, Rab5a, Rab9, Rabac1, Rac1, Ramp2, Rarres2, Retreg1, Rgcc, Rgs2, Rhob, Rnaset2a, Rnf11, Zfp36, Rpl10, Rpl19, Rpl21, Rpl22l1, Rpl3, Rpl37,
Rpl7, Rpl7a, Rps10, Rps19, Rps3, Rps3a1, Rps6, Rps7, Rragc, Rras, Rtn4, Rtraf, S100a11, S100a6, S100a8, S100a9, Sat1, Scd1, Scd2, Sec11a, Selenbp1, Selenof, Sem1, Septin2, Serp1,
Serpinb6a, Serping1, Serpinh1, Sgk1, Sh3bgrl, Shroom3, Slc34a2, Slc39a8, Smad6, Smpdl3a, Snrk, Snrp1c-ps2, Snrpb, Snx3, Socs2, Socs3, Sowahc, Sox17, Sox18, Sparc, Sparcl1, Spint1, Sprr1a, Sprr2a1, Sprr2b,
Spsb2, Sptbn1, Ssr3, Tacstd2, Tagln, Tceal9, Tcf21, Tgoln1, Thbs1, Timp3, Tmed2, Tmed7, Tmem119, Tmem123, Tmem160, Tmem165, Tmem176b, Tmem230, Tmem9b, Tmod3, Tnnc2, Tnnt3, Tob1, Tomm7, Tpm1,
Tpm4, Tprg1l, Tram1, Tsc22d1, Tspo, Tuba1a, Tuba1b, Tuba1c, Twist2, Txn1, Txnip, Uba2, Ubc, Ube2s, Ubl3, Ugdh, Upk3b, Uqcr10, Uqcrq, Vasp, Vegfa, Vti1b, Wdr1, Wsb1, Xbp1,
Ybx3, Ywhag, Ywhah, Zfand5, Zfand6, Zfp36l1
